Organism: Homo sapiens
Source: BioGRID ORCS
Library: TKOv2 (CRISPRn, knockout, Cas9)
Format: Pool, positive and negative selection
Genes scored: 17374
Analysis: DrugZ
Hit criterion: Score.1 (Z-score) < -3.0 OR Score.1 (Z-score) > 6.0
Study: Olivieri M (2020), PMID 32649862

Hits (90):
- ZNF451 (zinc finger protein 451): Z-score -8.82
- NBN (nibrin): Z-score -7.41
- TDP2 (tyrosyl-DNA phosphodiesterase 2): Z-score -7.08
- PTPA (protein phosphatase 2 phosphatase activator): Z-score -6.27
- CDCA2 (cell division cycle associated 2): Z-score -5.96
- AMBRA1 (autophagy and beclin 1 regulator 1): Z-score -5.78
- LIG4 (DNA ligase 4): Z-score -5.64
- ATP8B1 (ATPase phospholipid transporting 8B1): Z-score -5.6
- NHEJ1 (non-homologous end joining factor 1): Z-score -5.58
- CAB39 (calcium binding protein 39): Z-score -5.51
- AP2S1 (adaptor related protein complex 2 subunit sigma 1): Z-score -5.43
- MCPH1 (microcephalin 1): Z-score -5.28
- GATA6 (GATA binding protein 6): Z-score -4.9
- SHLD1 (shieldin complex subunit 1): Z-score -4.77
- CYB5R4 (cytochrome b5 reductase 4): Z-score -4.61
- PTBP1 (polypyrimidine tract binding protein 1): Z-score -4.5
- SHLD2 (shieldin complex subunit 2): Z-score -4.49
- DSCC1 (DNA replication and sister chromatid cohesion 1): Z-score -4.46
- TIAL1 (TIA1 cytotoxic granule associated RNA binding protein like 1): Z-score -4.46
- RIC8A (RIC8 guanine nucleotide exchange factor A): Z-score -4.41
- RNASEH2B (ribonuclease H2 subunit B): Z-score -4.39
- PDS5B (PDS5 cohesin associated factor B): Z-score -4.35
- RHOA (ras homolog family member A): Z-score -4.32
- DPH1 (diphthamide biosynthesis 1): Z-score -4.29
- AGK (acylglycerol kinase): Z-score -4.13
- BMPR1A (bone morphogenetic protein receptor type 1A): Z-score -4.09
- H2AX (H2A.X variant histone): Z-score -4.06
- DCLRE1C (DNA cross-link repair 1C): Z-score -4
- PPP1CA (protein phosphatase 1 catalytic subunit alpha): Z-score -3.95
- NAE1 (NEDD8 activating enzyme E1 subunit 1): Z-score -3.93
- TIPRL (TOR signaling pathway regulator): Z-score -3.75
- RAD51B (RAD51 paralog B): Z-score -3.71
- MND1 (meiotic nuclear divisions 1): Z-score -3.71
- CIP2A (cellular inhibitor of PP2A): Z-score -3.69
- AP2M1 (adaptor related protein complex 2 subunit mu 1): Z-score -3.68
- MBTPS2 (membrane bound transcription factor peptidase, site 2): Z-score -3.67
- ATM (ATM serine/threonine kinase): Z-score -3.64
- MAD2L2 (mitotic arrest deficient 2 like 2): Z-score -3.62
- AHCYL1 (adenosylhomocysteinase like 1): Z-score -3.58
- GNA13 (G protein subunit alpha 13): Z-score -3.58
- LGI3 (leucine rich repeat LGI family member 3): Z-score -3.54
- ZNF207 (zinc finger protein 207): Z-score -3.51
- MYL5 (myosin light chain 5): Z-score -3.48
- GNA12 (G protein subunit alpha 12): Z-score -3.46
- CERS2 (ceramide synthase 2): Z-score -3.46
- HUS1 (HUS1 checkpoint clamp component): Z-score -3.45
- RNF8 (ring finger protein 8): Z-score -3.45
- GABPB1 (GA binding protein transcription factor subunit beta 1): Z-score -3.44
- SDCBP (syndecan binding protein): Z-score -3.43
- ERCC1 (ERCC excision repair 1, endonuclease non-catalytic subunit): Z-score -3.4
- NONO (non-POU domain containing octamer binding): Z-score -3.38
- CYREN (cell cycle regulator of NHEJ): Z-score -3.36
- ERCC6L2 (ERCC excision repair 6 like 2): Z-score -3.35
- DYRK1A (dual specificity tyrosine phosphorylation regulated kinase 1A): Z-score -3.33
- RAD54L (RAD54 like): Z-score -3.32
- TOMM22 (translocase of outer mitochondrial membrane 22): Z-score -3.3
- ACTR5 (actin related protein 5): Z-score -3.27
- RLIM (ring finger protein, LIM domain interacting): Z-score -3.26
- TOPBP1 (DNA topoisomerase II binding protein 1): Z-score -3.25
- SPATA31F1 (SPATA31 subfamily F member 1): Z-score -3.23
- BMX (BMX non-receptor tyrosine kinase): Z-score -3.23
- XRCC4 (X-ray repair cross complementing 4): Z-score -3.22
- UBIAD1 (UbiA prenyltransferase domain containing 1): Z-score -3.21
- TAF11 (TATA-box binding protein associated factor 11): Z-score -3.21
- H1-4 (H1.4 linker histone, cluster member): Z-score -3.19
- HMGCS1 (3-hydroxy-3-methylglutaryl-CoA synthase 1): Z-score -3.18
- GLMP (glycosylated lysosomal membrane protein): Z-score -3.18
- XRCC3 (X-ray repair cross complementing 3): Z-score -3.17
- GIPC1 (GIPC PDZ domain containing family member 1): Z-score -3.17
- EIPR1 (EARP complex and GARP complex interacting protein 1): Z-score -3.16
- SMARCB1 (SWI/SNF related BAF chromatin remodeling complex subunit B1): Z-score -3.15
- TRAIP (TRAF interacting protein): Z-score -3.14
- DDX11 (DEAD/H-box helicase 11): Z-score -3.14
- SPTLC2 (serine palmitoyltransferase long chain base subunit 2): Z-score -3.13
- PIGF (phosphatidylinositol glycan anchor biosynthesis class F): Z-score -3.13
- UBA5 (ubiquitin like modifier activating enzyme 5): Z-score -3.13
- PCGF1 (polycomb group ring finger 1): Z-score -3.12
- CHTF8 (chromosome transmission fidelity factor 8): Z-score -3.11
- YBX1 (Y-box binding protein 1): Z-score -3.1
- DHX36 (DEAH-box helicase 36): Z-score -3.07
- SCML2 (Scm polycomb group protein like 2): Z-score -3.06
- ELF3 (E74 like ETS transcription factor 3): Z-score -3.04
- ATP6V1D (ATPase H+ transporting V1 subunit D): Z-score -3.04
- XRCC2 (X-ray repair cross complementing 2): Z-score -3.02
- ESCO1 (establishment of sister chromatid cohesion N-acetyltransferase 1): Z-score -3.02
- CUL3 (cullin 3): Z-score 6.03
- MYBL1 (MYB proto-oncogene like 1): Z-score 7.99
- KCTD10 (potassium channel tetramerization domain containing 10): Z-score 8.71
- NF2 (NF2, moesin-ezrin-radixin like (MERLIN) tumor suppressor): Z-score 9.86
- CAND1 (cullin associated and neddylation dissociated 1): Z-score 12.8

Screen: Increased/decreased drug resistance in hTERT-RPE1, Pyridostatin 0.75 µM
KO of genes with a negative Z-score confers sensitivity to drug, KO of genes with a positive Z-score confers resistance to drug
Cells: hTERT-RPE1 (Retinal Pigment Epithelium Cell Line)
Setup: Drug Exposure, 18 Days, Pyridostatin 0.75 µM
Phenotype: response to chemicals
